Organism: Homo sapiens
Source: Harmonizome dataset Tahoe Therapeutics Tahoe 100M Perturbation Atlas
Set type: drug perturbation
Association: gene-drug perturbation associations by differential expression of gene following drug perturbation
Measurement: gene expression by RNA-seq

Increased expression (100):
- HSP90AB1 (heat shock protein 90 alpha family class B member 1)
- PABPC1 (poly(A) binding protein cytoplasmic 1)
- MCL1 (MCL1 apoptosis regulator, BCL2 family member)
- HSPA5 (heat shock protein family A (Hsp70) member 5)
- FRMD6 (FERM domain containing 6)
- AHNAK (AHNAK nucleoprotein)
- CANX (calnexin)
- MCTP1 (multiple C2 and transmembrane domain containing 1)
- EXT1 (exostosin glycosyltransferase 1)
- ITGB1 (integrin subunit beta 1)
- NPM1 (nucleophosmin 1)
- ABL2 (ABL proto-oncogene 2, non-receptor tyrosine kinase)
- SEMA3A (semaphorin 3A)
- APP (amyloid beta precursor protein)
- MYH9 (myosin heavy chain 9)
- CALR (calreticulin)
- ENO1 (enolase 1)
- HSP90B1 (heat shock protein 90 beta family member 1)
- ASAP1 (ArfGAP with SH3 domain, ankyrin repeat and PH domain 1)
- HNRNPA2B1 (heterogeneous nuclear ribonucleoprotein A2/B1)
- APLP2 (amyloid beta precursor like protein 2)
- DNAJC5 (DnaJ heat shock protein family (Hsp40) member C5)
- EEF2 (eukaryotic translation elongation factor 2)
- G0S2 (G0/G1 switch 2)
- STAT1 (signal transducer and activator of transcription 1)
- PKM (pyruvate kinase M1/2)
- SET (SET nuclear proto-oncogene)
- TPM3 (tropomyosin 3)
- EIF2AK2 (eukaryotic translation initiation factor 2 alpha kinase 2)
- ASPH (aspartate beta-hydroxylase)
- RAD21 (RAD21 cohesin complex component)
- TNFRSF10D (TNF receptor superfamily member 10d)
- PPP1R15A (protein phosphatase 1 regulatory subunit 15A)
- SP100 (SP100 nuclear body protein)
- VPS13B (vacuolar protein sorting 13 homolog B)
- PSMD2 (proteasome 26S subunit ubiquitin receptor, non-ATPase 2)
- DLC1 (DLC1 Rho GTPase activating protein)
- SAMD4A (sterile alpha motif domain containing 4A)
- PTPRG (protein tyrosine phosphatase receptor type G)
- HSPA9 (heat shock protein family A (Hsp70) member 9)
- RPS18 (ribosomal protein S18)
- HDAC9 (histone deacetylase 9)
- JUN (Jun proto-oncogene, AP-1 transcription factor subunit)
- LDHA (lactate dehydrogenase A)
- SIPA1L1 (signal induced proliferation associated 1 like 1)
- PRRC2A (proline rich coiled-coil 2A)
- LRBA (LPS responsive beige-like anchor protein)
- HNRNPR (heterogeneous nuclear ribonucleoprotein R)
- C2CD2 (C2 calcium dependent domain containing 2)
- HMGA2 (high mobility group AT-hook 2)
- PGK1 (phosphoglycerate kinase 1)
- B2M (beta-2-microglobulin)
- TIMP1 (TIMP metallopeptidase inhibitor 1)
- ZNF438 (zinc finger protein 438)
- TM9SF3 (transmembrane 9 superfamily member 3)
- CHD4 (chromodomain helicase DNA binding protein 4)
- LARGE1 (LARGE xylosyl- and glucuronyltransferase 1)
- EIF3A (eukaryotic translation initiation factor 3 subunit A)
- HNRNPA1 (heterogeneous nuclear ribonucleoprotein A1)
- DNAJA1 (DnaJ heat shock protein family (Hsp40) member A1)
- SDC4 (syndecan 4)
- UAP1 (UDP-N-acetylglucosamine pyrophosphorylase 1)
- KDM5C (lysine demethylase 5C)
- NAV2 (neuron navigator 2)
- RFX3 (regulatory factor X3)
- SGMS2 (sphingomyelin synthase 2)
- CORO1C (coronin 1C)
- WNK1 (WNK lysine deficient protein kinase 1)
- ASAP2 (ArfGAP with SH3 domain, ankyrin repeat and PH domain 2)
- ARHGAP22 (Rho GTPase activating protein 22)
- TOP2B (DNA topoisomerase II beta)
- RPL3 (ribosomal protein L3)
- HSPA8 (heat shock protein family A (Hsp70) member 8)
- INTS6 (integrator complex subunit 6)
- LOC112694756 (uncharaterized LOC112694756)
- MX1 (MX dynamin like GTPase 1)
- USP34 (ubiquitin specific peptidase 34)
- NFAT5 (nuclear factor of activated T cells 5)
- ITPR2 (inositol 1,4,5-trisphosphate receptor type 2)
- PARP14 (poly(ADP-ribose) polymerase family member 14)
- EIF4B (eukaryotic translation initiation factor 4B)
- IFI6 (interferon alpha inducible protein 6)
- HUWE1 (HECT, UBA and WWE domain containing E3 ubiquitin protein ligase 1)
- AKAP12 (A-kinase anchoring protein 12)
- HNRNPH3 (heterogeneous nuclear ribonucleoprotein H3)
- TEAD1 (TEA domain transcription factor 1)
- CENPF (centromere protein F)
- GFPT2 (glutamine--fructose-6-phosphate transaminase 2)
- YWHAE (tyrosine 3-monooxygenase/tryptophan 5-monooxygenase activation protein epsilon)
- STK4 (serine/threonine kinase 4)
- MBNL1 (muscleblind like splicing regulator 1)
- ANO6 (anoctamin 6)
- GOLM1 (golgi membrane protein 1)
- ARHGEF12 (Rho guanine nucleotide exchange factor 12)
- YWHAZ (tyrosine 3-monooxygenase/tryptophan 5-monooxygenase activation protein zeta)
- NUP58 (nucleoporin 58)
- SAMD9 (sterile alpha motif domain containing 9)
- HNRNPA3 (heterogeneous nuclear ribonucleoprotein A3)
- DDX5 (DEAD-box helicase 5)
- NABP1 (nucleic acid binding protein 1)

Decreased expression (100):
MT2A, RPS6, GAPDH, RPL9, RPL35A, RPL12, TMSB10, RPS21, RPLP1, RPL23, RPL8, RPS8, RPL37A, RPS19, RPL7A, RPL30, TPT1, RPLP2, RPS29, RPL26, RPL11, SRSF11, RPL32, ACTG1, RPS13,
PFN1, HSP90AA1, RPL19, RBPJ, RPS24, CALD1, IARS1, RPL36, RPL34, RPL13A, RPS10, FTL, RPL38, RPS23, WSB1, RPL10A, S100A9, MAP4K5, WDR43, RPL17-C18orf32, MKLN1, RPS20, RPL5, RPS12, CMSS1,
RPL35, JMJD1C, RPS15, RAD51B, RPLP0, RPL28, PNISR, MAPK8, RPS5, DIAPH3, RPS11, RPS16, MT1X, HMGA1, SRRM2, RPS17, ANKRD11, RPL36A, PTK2, NDUFAF2, RPL37, ESF1, RPS14, RPS25, PTBP2,
TRPC4AP, CAPZA1, AKAP9, STC1, RBM25, ATP5F1B, GBE1, NOP56, GNAS, RPL21, ZNF292, TSC22D2, RPS27A, NKTR, EIF3E, DNAJC2, USP3, SEC22A, NSMAF, ASTN2, SREK1, CSE1L, PRRC2C, UQCRB, GTPBP4

Gene set: Bestatin (hydrochloride)_RKO
Bestatin (hydrochloride) perturbation in RKO cell line (Tahoe Therapeutics)
